Organism: Homo sapiens
Source: Harmonizome dataset CMAP Signatures of Differentially Expressed Genes for Small Molecules
Set type: small molecule perturbation
Association: gene-small molecule associations by differential expression of gene following small molecule perturbation
Measurement: gene expression by microarray

Increased expression (98):
- ACOT11 (acyl-CoA thioesterase 11)
- ADPRM (ADP-ribose/CDP-alcohol diphosphatase, manganese dependent)
- AP1S1 (adaptor related protein complex 1 subunit sigma 1)
- ATP2C1 (ATPase secretory pathway Ca2+ transporting 1)
- ATP6V0E1 (ATPase H+ transporting V0 subunit e1)
- ATR (ATR checkpoint kinase)
- BAX (BCL2 associated X, apoptosis regulator)
- BLTP3B (bridge-like lipid transfer protein family member 3B)
- BRAP (BRCA1 associated protein)
- C11orf58 (chromosome 11 open reading frame 58)
- CAPRIN1 (cell cycle associated protein 1)
- CBL (Cbl proto-oncogene)
- CCND2 (cyclin D2)
- CD164 (CD164 molecule)
- CD300A (CD300a molecule)
- CDC5L (cell division cycle 5 like)
- CDK8 (cyclin dependent kinase 8)
- CDKN2C (cyclin dependent kinase inhibitor 2C)
- CITED2 (Cbp/p300 interacting transactivator with ED-rich tail 2)
- CRY1 (cryptochrome circadian regulator 1)
- CSTF2T (cleavage stimulation factor subunit 2 tau variant)
- CTBP2 (C-terminal binding protein 2)
- DAXX (death domain associated protein)
- DDX3X (DEAD-box helicase 3 X-linked)
- DERL1 (derlin 1)
- DNAJB9 (DnaJ heat shock protein family (Hsp40) member B9)
- DNAJC4 (DnaJ heat shock protein family (Hsp40) member C4)
- DST (dystonin)
- EBAG9 (estrogen receptor binding site associated antigen 9)
- EIF3A (eukaryotic translation initiation factor 3 subunit A)
- ELF4 (E74 like ETS transcription factor 4)
- ENOX2 (ecto-NOX disulfide-thiol exchanger 2)
- FASTK (Fas activated serine/threonine kinase)
- FNBP1 (formin binding protein 1)
- FUBP3 (far upstream element binding protein 3)
- FYB1 (FYN binding protein 1)
- G3BP1 (G3BP stress granule assembly factor 1)
- GGA2 (golgi associated, gamma adaptin ear containing, ARF binding protein 2)
- GMEB1 (glucocorticoid modulatory element binding protein 1)
- GOLM1 (golgi membrane protein 1)
- GTPBP4 (GTP binding protein 4)
- H2BC12L (H2B clustered histone 12 like)
- H2BC5 (H2B clustered histone 5)
- HIRA (histone cell cycle regulator)
- HPS4 (HPS4 biogenesis of lysosomal organelles complex 3 subunit 2)
- HSF2 (heat shock transcription factor 2)
- IFITM3 (interferon induced transmembrane protein 3)
- INSIG1 (insulin induced gene 1)
- KPNA4 (karyopherin subunit alpha 4)
- LAPTM4B (lysosomal protein transmembrane 4 beta)
- LMAN1 (lectin, mannose binding 1)
- MAN1A1 (mannosidase alpha class 1A member 1)
- METAP2 (methionyl aminopeptidase 2)
- METTL8 (methyltransferase 8, tRNA N3-cytidine)
- MFN1 (mitofusin 1)
- MOCS2 (molybdenum cofactor synthesis 2)
- MTMR2 (myotubularin related protein 2)
- NDRG2 (NDRG family member 2)
- NDUFA1 (NADH:ubiquinone oxidoreductase subunit A1)
- NEAT1 (nuclear paraspeckle assembly transcript 1)
- NFAT5 (nuclear factor of activated T cells 5)
- NMD3 (NMD3 ribosome export adaptor)
- NRBP1 (nuclear receptor binding protein 1)
- PDCL (phosducin like)
- PDZD8 (PDZ domain containing 8)
- PECAM1 (platelet and endothelial cell adhesion molecule 1)
- PFDN1 (prefoldin subunit 1)
- PHF8 (PHD finger protein 8)
- PPP1R7 (protein phosphatase 1 regulatory subunit 7)
- PRRC1 (proline rich coiled-coil 1)
- PSMC2 (proteasome 26S subunit, ATPase 2)
- RAD17 (RAD17 checkpoint clamp loader component)
- RALB (RAS like proto-oncogene B)
- RDX (radixin)
- RGS1 (regulator of G protein signaling 1)
- SIDT2 (SID1 transmembrane family member 2)
- SIRT1 (sirtuin 1)
- SNRPB2 (small nuclear ribonucleoprotein polypeptide B2)
- SOAT1 (sterol O-acyltransferase 1)
- SPDEF (SAM pointed domain containing ETS transcription factor)
- SQLE (squalene epoxidase)
- SRI (sorcin)
- SRSF10 (serine and arginine rich splicing factor 10)
- STEEP1 (STING1 ER exit protein 1)
- TAF12 (TATA-box binding protein associated factor 12)
- TAF1A (TATA-box binding protein associated factor, RNA polymerase I subunit A)
- THADA (THADA armadillo repeat containing)
- TIA1 (TIA1 cytotoxic granule associated RNA binding protein)
- TMED2 (transmembrane p24 trafficking protein 2)
- TMOD1 (tropomodulin 1)
- TOX4 (TOX high mobility group box family member 4)
- TRMT2A (tRNA methyltransferase 2A)
- UBE2D3 (ubiquitin conjugating enzyme E2 D3)
- UNC119B (unc-119 lipid binding chaperone B)
- USE1 (unconventional SNARE in the ER 1)
- ZFR (zinc finger RNA binding protein)
- ZFYVE21 (zinc finger FYVE-type containing 21)
- ZSCAN26 (zinc finger and SCAN domain containing 26)

Decreased expression (99):
- ABHD3 (abhydrolase domain containing 3, phospholipase)
- CPOX (coproporphyrinogen oxidase)
- CHRNA6 (cholinergic receptor nicotinic alpha 6 subunit)
- CD69 (CD69 molecule)
- ZNF629 (zinc finger protein 629)
- GALE (UDP-galactose-4-epimerase)
- VGLL4 (vestigial like family member 4)
- SEC24C (SEC24 homolog C, COPII component)
- LRP3 (LDL receptor related protein 3)
- ZNF189 (zinc finger protein 189)
- LTB (lymphotoxin beta)
- C11orf68 (chromosome 11 open reading frame 68)
- STAG3L1 (STAG3 cohesin complex component like 1 (pseudogene))
- CASZ1 (castor zinc finger 1)
- DDX54 (DEAD-box helicase 54)
- CISH (cytokine inducible SH2 containing protein)
- PDSS2 (decaprenyl diphosphate synthase subunit 2)
- IRAK4 (interleukin 1 receptor associated kinase 4)
- MRPL2 (mitochondrial ribosomal protein L2)
- MARCKSL1 (MARCKS like 1)
- RPS6KA1 (ribosomal protein S6 kinase A1)
- LMBRD1 (LMBR1 domain containing 1)
- ATAD2B (ATPase family AAA domain containing 2B)
- IGBP1 (immunoglobulin binding protein 1)
- CARD9 (caspase recruitment domain family member 9)
- IFIT1 (interferon induced protein with tetratricopeptide repeats 1)
- LRRC59 (leucine rich repeat containing 59)
- DEXI (Dexi homolog)
- PRR3 (proline rich 3)
- CDK2AP2 (cyclin dependent kinase 2 associated protein 2)
- NDUFB6 (NADH:ubiquinone oxidoreductase subunit B6)
- CALHM2 (calcium homeostasis modulator family member 2)
- LUC7L (LUC7 like)
- S1PR4 (sphingosine-1-phosphate receptor 4)
- STARD8 (StAR related lipid transfer domain containing 8)
- BIN2 (bridging integrator 2)
- SEC13 (SEC13 homolog, nuclear pore and COPII component)
- SUN2 (Sad1 and UNC84 domain containing 2)
- CLPB (ClpB family mitochondrial disaggregase)
- CD33 (CD33 molecule)
- THAP7 (THAP domain containing 7)
- ARAP3 (ArfGAP with RhoGAP domain, ankyrin repeat and PH domain 3)
- CPNE1 (copine 1)
- STX18 (syntaxin 18)
- FAM114A2 (family with sequence similarity 114 member A2)
- FGR (FGR proto-oncogene, Src family tyrosine kinase)
- PNPLA6 (patatin like domain 6, lysophospholipase)
- GATC (glutamyl-tRNA amidotransferase subunit C)
- SGK1 (serum/glucocorticoid regulated kinase 1)
- RCL1 (RNA terminal phosphate cyclase like 1)
- PELI2 (pellino E3 ubiquitin protein ligase family member 2)
- AAR2 (AAR2 splicing factor)
- TUBA1A (tubulin alpha 1a)
- SLC12A7 (solute carrier family 12 member 7)
- MYBL2 (MYB proto-oncogene like 2)
- POP1 (POP1 ribonuclease P/MRP subunit)
- XKR8 (XK related 8)
- GYS1 (glycogen synthase 1)
- MX1 (MX dynamin like GTPase 1)
- MRPL12 (mitochondrial ribosomal protein L12)
- BAP1 (BRCA1 associated deubiquitinase 1)
- MTG1 (mitochondrial ribosome associated GTPase 1)
- ACYP1 (acylphosphatase 1)
- XPC (XPC complex subunit, DNA damage recognition and repair factor)
- CTNNAL1 (catenin alpha like 1)
- DDX39A (DExD-box helicase 39A)
- PUDP (pseudouridine 5'-phosphatase)
- TJP2 (tight junction protein 2)
- ACOT8 (acyl-CoA thioesterase 8)
- PTTG3P (pituitary tumor-transforming 3, pseudogene)
- MRM1 (mitochondrial rRNA methyltransferase 1)
- EGR2 (early growth response 2)
- LGALS3 (galectin 3)
- PBX3 (PBX homeobox 3)
- SEMA4A (semaphorin 4A)
- PSKH1 (protein serine kinase H1)
- ZDHHC4 (zDHHC palmitoyltransferase 4)
- KIF3B (kinesin family member 3B)
- SIRT6 (sirtuin 6)
- RAB5B (RAB5B, member RAS oncogene family)
- ABHD4 (abhydrolase domain containing 4, N-acyl phospholipase B)
- XAF1 (XIAP associated factor 1)
- VASP (vasodilator stimulated phosphoprotein)
- BDH2 (3-hydroxybutyrate dehydrogenase 2)
- EXOSC10 (exosome component 10)
- GPATCH2 (G-patch domain containing 2)
- SH2D3C (SH2 domain containing 3C)
- IRF7 (interferon regulatory factor 7)
- GOLGA3 (golgin A3)
- IFI6 (interferon alpha inducible protein 6)
- DNM1 (dynamin 1)
- SKIC2 (SKI2 subunit of superkiller complex)
- SLC12A2 (solute carrier family 12 member 2)
- MAFB (MAF bZIP transcription factor B)
- NT5DC3 (5'-nucleotidase domain containing 3)
- KIFBP (kinesin family binding protein)
- TMA7 (translation machinery associated 7 homolog)
- LOC100272216
- SDC4 (syndecan 4)

Set: brinzolamide-1615
